Organism: Homo sapiens
Source: Enrichr library Old CMAP
Set type: genes differentially expressed after treatment with a drug or compound
Resource: http://www.broadinstitute.org/cmap/

Up-regulated or higher (100):
- AEN (apoptosis enhancing nuclease)
- AKAP12 (A-kinase anchoring protein 12)
- ALAD (aminolevulinate dehydratase)
- ANTXR1 (ANTXR cell adhesion molecule 1)
- AQP3 (aquaporin 3 (Gill blood group))
- BAAT (bile acid-CoA:amino acid N-acyltransferase)
- BCL2L11 (BCL2 like 11)
- C1orf116 (chromosome 1 open reading frame 116)
- CACNA1I (calcium voltage-gated channel subunit alpha1 I)
- CAPN5 (calpain 5)
- CCN3 (cellular communication network factor 3)
- CCNT1 (cyclin T1)
- CD55 (CD55 molecule (Cromer blood group))
- CDKN1C (cyclin dependent kinase inhibitor 1C)
- CDKN2D (cyclin dependent kinase inhibitor 2D)
- CES2 (carboxylesterase 2)
- CPS1 (carbamoyl-phosphate synthase 1)
- CREB1 (cAMP responsive element binding protein 1)
- CTH (cystathionine gamma-lyase)
- CTNS (cystinosin, lysosomal cystine transporter)
- DDX3X (DEAD-box helicase 3 X-linked)
- DHRS9 (dehydrogenase/reductase 9)
- DLG1 (discs large MAGUK scaffold protein 1)
- DMBT1 (deleted in malignant brain tumors 1)
- DST (dystonin)
- EIF2AK1 (eukaryotic translation initiation factor 2 alpha kinase 1)
- ELF3 (E74 like ETS transcription factor 3)
- ELK4 (ETS transcription factor ELK4)
- EPS8L1 (EPS8 signaling adaptor L1)
- ERAP1 (endoplasmic reticulum aminopeptidase 1)
- ERG28 (ergosterol biosynthesis 28 homolog)
- ERN2 (endoplasmic reticulum to nucleus signaling 2)
- FCMR (Fc mu receptor)
- FER (FER tyrosine kinase)
- FHL1 (four and a half LIM domains 1)
- FRMD1 (FERM domain containing 1)
- GDAP1 (ganglioside induced differentiation associated protein 1)
- GLE1 (GLE1 RNA export mediator)
- GLUL (glutamate-ammonia ligase)
- GPRC5A (G protein-coupled receptor class C group 5 member A)
- H2AC14 (H2A clustered histone 14)
- HBEGF (heparin binding EGF like growth factor)
- HEMK1 (HemK methyltransferase 1, mitochondrial release factors N(5)-glutamine)
- HIGD2A (HIG1 hypoxia inducible domain family member 2A)
- HSDL2 (hydroxysteroid dehydrogenase like 2)
- IGFBP5 (insulin like growth factor binding protein 5)
- IL1R2 (interleukin 1 receptor type 2)
- IL33R (interleukin 33 receptor)
- IL6 (interleukin 6)
- ITGB1 (integrin subunit beta 1)
- JUNB (JunB proto-oncogene, AP-1 transcription factor subunit)
- KCTD12 (potassium channel tetramerization domain containing 12)
- KRT17 (keratin 17)
- KRT6A (keratin 6A)
- KRT9 (keratin 9)
- LMF1 (lipase maturation factor 1)
- LOC100286937
- LOC100288413
- LYPD3 (LY6/PLAUR domain containing 3)
- MAOA (monoamine oxidase A)
- MAZ (MYC associated zinc finger protein)
- MIIP (migration and invasion inhibitory protein)
- MUC5AC (mucin 5AC, oligomeric mucus/gel-forming)
- N4BP2L2 (NEDD4 binding protein 2 like 2)
- NFKB2 (nuclear factor kappa B subunit 2)
- NRXN3 (neurexin 3)
- NSUN6 (NOP2/Sun RNA methyltransferase 6)
- ODF2 (outer dense fiber of sperm tails 2)
- P3H2 (prolyl 3-hydroxylase 2)
- PCDHGB5 (protocadherin gamma subfamily B, 5)
- PDPN (podoplanin)
- PHKG2 (phosphorylase kinase catalytic subunit gamma 2)
- PPP3R1 (protein phosphatase 3 regulatory subunit B, alpha)
- PRR3 (proline rich 3)
- PRR4 (proline rich 4)
- PSEN2 (presenilin 2)
- PTGES (prostaglandin E synthase)
- PTGS2 (prostaglandin-endoperoxide synthase 2)
- PVT1 (Pvt1 oncogene)
- RAB3GAP1 (RAB3 GTPase activating protein catalytic subunit 1)
- RNF126P1 (ring finger protein 126 pseudogene 1)
- S100P (S100 calcium binding protein P)
- SH2B1 (SH2B adaptor protein 1)
- SIK3 (SIK family kinase 3)
- SIRT6 (sirtuin 6)
- SLC12A4 (solute carrier family 12 member 4)
- SMAD3 (SMAD family member 3)
- SRC (SRC proto-oncogene, non-receptor tyrosine kinase)
- TGFB2 (transforming growth factor beta 2)
- TGM2 (transglutaminase 2)
- TINAGL1 (tubulointerstitial nephritis antigen like 1)
- TMED2 (transmembrane p24 trafficking protein 2)
- TPD52L1 (TPD52 like 1)
- TRAPPC14 (trafficking protein particle complex subunit 14)
- USB1 (U6 snRNA biogenesis phosphodiesterase 1)
- WFDC2 (WAP four-disulfide core domain 2)
- ZBTB43 (zinc finger and BTB domain containing 43)
- ZNF134 (zinc finger protein 134)
- ZNF177 (zinc finger protein 177)
- ZNF324 (zinc finger protein 324)

Down-regulated or lower (100):
- ACADS (acyl-CoA dehydrogenase short chain)
- AGO4 (argonaute RISC component 4)
- ALKBH4 (alkB homolog 4, lysine demethylase)
- ANKRD36 (ankyrin repeat domain 36)
- ANP32A-IT1 (ANP32A intronic transcript 1)
- BCAS3 (BCAS3 microtubule associated cell migration factor)
- BCL11B (BCL11 transcription factor B)
- CA5BP1 (carbonic anhydrase 5B pseudogene 1)
- CAMKMT (calmodulin-lysine N-methyltransferase)
- CHAC1 (ChaC glutathione specific gamma-glutamylcyclotransferase 1)
- CHST5 (carbohydrate sulfotransferase 5)
- CHST8 (carbohydrate sulfotransferase 8)
- CILK1 (ciliogenesis associated kinase 1)
- CLCN6 (Cl-/H+ antiporter 6)
- CNNM4 (cyclin and CBS domain divalent metal cation transport mediator 4)
- DNMT3A (DNA methyltransferase 3 alpha)
- DOCK1 (dedicator of cytokinesis 1)
- DRC4 (dynein regulatory complex subunit 4)
- EDC4 (enhancer of mRNA decapping 4)
- ELP4 (elongator acetyltransferase complex subunit 4)
- FBXL2 (F-box and leucine rich repeat protein 2)
- FBXL7 (F-box and leucine rich repeat protein 7)
- FBXW7 (F-box and WD repeat domain containing 7)
- FCGR2A (Fc gamma receptor IIa)
- FKBP10 (FKBP prolyl isomerase 10)
- FMO4 (flavin containing dimethylaniline monoxygenase 4)
- GAL3ST4 (galactose-3-O-sulfotransferase 4)
- GALT (galactose-1-phosphate uridylyltransferase)
- GBX2 (gastrulation brain homeobox 2)
- GIPR (gastric inhibitory polypeptide receptor)
- GMPR (guanosine monophosphate reductase)
- GRAMD1C (GRAM domain containing 1C)
- GSN-AS1 (GSN antisense RNA 1)
- GSTT2 (glutathione S-transferase theta 2 (gene/pseudogene))
- HDAC9 (histone deacetylase 9)
- HIVEP3 (HIVEP zinc finger 3)
- HOXB13 (homeobox B13)
- IFIT2 (interferon induced protein with tetratricopeptide repeats 2)
- IQSEC2 (IQ motif and Sec7 domain ArfGEF 2)
- KCNN4 (potassium calcium-activated channel subfamily N member 4)
- KCNS3 (potassium voltage-gated channel modifier subfamily S member 3)
- KLC2 (kinesin light chain 2)
- LIFR (LIF receptor subunit alpha)
- LIN7B (lin-7 cell polarity scaffold B)
- LINC02249 (long independently transcribed non-coding RNA 2249)
- LOC100288939
- LOC150759
- LRP5L (LDL receptor related protein 5 like (pseudogene))
- LY6G5C (lymphocyte antigen 6 family member G5C)
- LYL1 (LYL1 basic helix-loop-helix family member)
- MAGEF1 (MAGE family member F1)
- MAP3K20 (mitogen-activated protein kinase kinase kinase 20)
- MAPK12 (mitogen-activated protein kinase 12)
- MBTD1 (mbt domain containing 1)
- MICALL2 (MICAL like 2)
- MTG1 (mitochondrial ribosome associated GTPase 1)
- MTMR11 (myotubularin related protein 11)
- MX1 (MX dynamin like GTPase 1)
- MYO1E (myosin IE)
- MYOZ3 (myozenin 3)
- NBEA (neurobeachin)
- NEK11 (NIMA related kinase 11)
- NFIX (nuclear factor I X)
- NLK (nemo like kinase)
- NT5M (5',3'-nucleotidase, mitochondrial)
- P2RX4 (purinergic receptor P2X 4)
- PALMD (palmdelphin)
- PAQR5 (progestin and adipoQ receptor family member 5)
- PIGZ (phosphatidylinositol glycan anchor biosynthesis class Z (Gwada blood group))
- PLD2 (phospholipase D2)
- PLD3 (phospholipase D family member 3)
- PLEKHA6 (pleckstrin homology domain containing A6)
- PRR7 (proline rich 7, synaptic)
- PRRG2 (proline rich and Gla domain 2)
- RASSF8 (Ras association domain family member 8)
- RDH5 (retinol dehydrogenase 5)
- RFTN1 (raftlin, lipid raft linker 1)
- SAMD9 (sterile alpha motif domain containing 9)
- SCAI (suppressor of cancer cell invasion)
- SCGB2A2 (secretoglobin family 2A member 2)
- SCN1B (sodium voltage-gated channel beta subunit 1)
- SERGEF (secretion regulating guanine nucleotide exchange factor)
- SLC14A1 (solute carrier family 14 member 1 (Kidd blood group))
- SLC25A40 (solute carrier family 25 member 40)
- SLC67A1 (solute carrier family 67 member 1)
- SMARCD3 (SWI/SNF related BAF chromatin remodeling complex subunit D3)
- SND1-IT1 (SND1 intronic transcript 1)
- STARD5 (StAR related lipid transfer domain containing 5)
- SYT17 (synaptotagmin 17)
- TAP1 (transporter 1, ATP binding cassette subfamily B member)
- TCEA2 (transcription elongation factor A2)
- TNFSF12 (TNF superfamily member 12)
- TRIM9 (tripartite motif containing 9)
- TTC31 (tetratricopeptide repeat domain 31)
- TUBA3C (tubulin alpha 3c)
- USP19 (ubiquitin specific peptidase 19)
- XPA (XPA, DNA damage recognition and repair factor)
- ZFYVE16 (zinc finger FYVE-type containing 16)
- ZNF669 (zinc finger protein 669)
- ZNF862 (zinc finger protein 862)

Gene list: "16,16-dimethylprostaglandin E2"-6592
